Organism: Homo sapiens
Source: CM4AI KOLF21J CRISPRi Gene Perturbation Atlas, Harmonizome

Up-regulated genes (318):
ABCC9, ABO, ACAP2, ADAMTS4, ADGRB3, ADGRF3, ADIPOR2, ADRA2A, ADRB2, AGBL1, ALDH1A2, ANKRD27, ANKRD65, APOBEC3A, ARHGDIB, ARL6IP6, ARPC1B, ATOH8, ATP10B, ATP6V1G2, ATP7B, BAIAP3, BCDIN3D, BCL2L2, BCL7C,
BGN, BRAF, C12orf42, C1QL2, C1QTNF3, C2CD4B, C2orf81, C3, C5AR1, C8orf74, C8orf82, CA10, CACNG1, CACNG4, CAMK2B, CC2D2B, CCDC144A, CCDC194, CD48, CD5, CD6, CDH13, CDK10, CEBPA, CELA2B,
CFAP52, CFAP58, CFAP90, CGREF1, CHCT1, CHRNA4, CILP2, CKAP4, CLCN2, CLDN5, CLEC2L, CLPSL2, CMC2, COL19A1, COL6A6, COLQ, COMMD3, COPZ2, CPNE5, CPNE6, CPTP, CRYBB1, CTF1, CYP2W1, DCAF7,
DCP2, DDC, DDIT3, DDIT4L, DDX47, DEXI, DGKG, DGLUCY, DNAH6, DNAJC28, DPP4, DRC12, DRC5, DSPP, EMILIN3, ENPP3, EVI2A, F2, F3, FAM167A, FAM222A, FAM43A, FAM86B1, FAT4, FBP2,
FBXO46, FGF5, FIMP1, FKBP8, FNTA, FOXP2, FRMPD3, FRZB, FZD9, GARIN1A, GDNF, GIPR, GMPR, GNRHR, GPR183, GPR75, GRM6, GSPT1, GYPB, H2AC13, H2BC14, HBM, HDAC7, HES3, HIGD1B,
HINT3, HIPK4, HMGCS1, HPCA, HPGD, HRK, HSD17B8, HSF5, IL6, ILDR2, IRF9, JPH3, KCNAB1, KCNF1, KCNK13, KLB, KMO, KRTDAP, LEP, LPAR5, LPAR6, LRRC36, LRRIQ1, LSMEM1, LSP1,
MAP3K6, MAPK15, MCM9, MED11, MFNG, MIER3, MPV17L, MS4A12, MTMR11, MUC17, MUCL3, MYH15, MYH2, MYL5, NACAD, NDRG1, NDUFA10, NGRN, NPHS2, NPSR1, NR2E3, NR2F2, NUDT11, NUSAP1, NYX,
OCEL1, OGFOD1, OOSP1, OPTC, OR6B1, OS9, OTX1, OVCH2, OXCT2, PARP10, PCDHB14, PCDHGA1, PCDHGA12, PCSK1, PCSK1N, PDGFA, PFKFB1, PIK3CB, PKHD1L1, PLEKHA2, PLN, PLPPR2, PNCK, PNMA8C, POLR1C,
POLR2J2, POMT2, POU2AF3, PPEF1, PPP1R3G, PRDM1, PRELP, PRH1-TAS2R14, PRSS27, PTGER2, PTGS1, PWWP3B, PXDC1, PXDN, RANBP3, RBM15B, RBM20, RBM24, RFPL3, RFX6, RNF212B, RNF222, RP1L1, RPL23A, RPL28,
RYR1, SACK1A, SAMD10, SAMSN1, SCOC, SF3B2, SH2D4B, SH3BGRL3, SIAE, SIAH3, SIDT1, SIX3, SLC24A4, SLC24A5, SLC25A18, SLC25A51, SLC2A2, SLC2A5, SLC34A2, SLC5A7, SLC9A9, SLFN11, SLITRK4, SLPI, SMARCC1,
SMIM35, SMPD1, SMPD3, SMYD2, SNX10, SOST, SOX7, SP100, SPATA16, SPINK1, SPOP, STARD5, STUB1, SUV39H1, TAFA1, TAL1, TAMALIN, TCF21, TEDC1, TFAP2E, THAP1, THSD1, TIMD4, TJP2, TMEM115,
TMEM14B, TMEM176A, TMEM190, TMEM253, TMEM41B, TMEM61, TMIE, TMSB15C, TNFAIP2, TNFSF13, TOGARAM2, TOP6BL, TOX2, TRIM73, TSGA10IP, TTC29, TUBB4A, TYMP, UBE2QL1, UGT2B11, ULBP3, UPK3B, UQCRHL, USP18, VSIG10L2,
WDR72, WRAP73, ZAN, ZBTB32, ZBTB7B, ZC3H11A, ZCCHC18, ZGLP1, ZMPSTE24, ZNF182, ZNF497, ZNF517, ZNF583, ZNF660-ZNF197, ZNF750, ZNF784, ZNF792, ZNF879

Silenced gene: TRAPPC3
